# Pancreatic Associated Gemcitabine Resistance GSE106336 1

Organism: Homo sapiens
Source: Enrichr library RNAseq Automatic GEO Signatures Human
Set type: genes differentially expressed between conditions of a GEO RNA-seq study

Up-regulated or higher (250):
FAM25A, AOX1, P3H2, CLCA3P, DEFB103A, RP11-467L13.5, KRT9, C3, ADRB2, FBN2, L1CAM, C1orf122, CDH15, GABBR2, MAG, ODC1, SLAMF7, NT5DC4, FNDC4, ROBO4, UBD, ADPRHL1, KLK5, CAMKV, CTD-2262B20.1,
IL6ST, XDH, CXCL8, CDKN2B, MMP19, IL24, COL16A1, IL1A, C7orf57, H3C14, XIRP2, CMB9-22P13.1, RP1-34B20.21, RP11-452N17.1, APOE, EBI3, CFAP251, ZNF861P, TNFAIP3, PRSS1, PSG8, FRMD6, CLU, AADAC, WFIKKN2,
SH2D1B, ALPP, FLNC, STC1, RRAD, CCN2, LDC1P, MEI1, NWD2, H2AC6, CHRM1, KLRC2, SNAI2, ABCA10, NPL, CSF1R, ARL2BP, SDAD1P1, AC097711.1, SBSN, SPNS3, TNFRSF9, GUCA2A, CCL20, NCF2,
H4C14, PI3, GSDMA, BEST1, CAMK1G, IER5, PTGER3, CRCT1, ABCB1, SERPINB7, KCNA10, ATF5, GPRC5B, CYLD, SCARA5, SNRPCP19, CCR7, TSGA10, TSGA10IP, PRAP1, SAA1, TAGLN3, TRIM29, NANOS3, LACC1,
MMP12, CPM, HBA2, PDCL3P4, ICAM2, IL10RA, HAP1, CCDC144NL, SERPINE1, RP1, RP11-779O18.2, BCAT1, TRPV3, KIAA1755, NOCT, FCAMR, SLC26A11, SACK1C, TMEM255A, CSF1, IGFL1, IL11, CSF2RB, UPK2, RP11-368J21.3,
NIM1K, FBXW10B, RNF25, RPLP0P2, HRNR, CAVIN1, SUSD4, RPL7P38, XIRP1, GLDC, SPRR2E, LETM2, LAMC2, NCEH1, DEFB103B, CCN1, DNAH11, MMP1, PLB1, IL33R, TENT5B, BNC1, RNASE7, KRT17, SULT1A2,
SMOC2, GJC1, COL12A1, IGFN1, POU2F2, FABP3, MYPN, INHBE, SOCS1, MPO, SOD2, RP11-381O7.3, CTD-2105E13.6, DUSP13B, ANGPT4, RHOB, CITED2, ENTR1P1, KHDC1L, TBC1D2, SPRR2D, LEKR1, NAV3, CHIC2, LMO7DN,
MIA-RAB4B, SMPD1, DLL4, H3C15, SH2D5, RFPL4A, SERINC2, H2AC13, CD83, MOSPD1, NKX3-1, ECM1, NABP1, MYCT1, COL21A1, KIF5A, UPP1, AL135787.1, KRT6A, FXYD4, EFR3B, IL37, KPRP, SCN4A, PDZD4,
IL23A, RENBP, OSCAR, SERPINB2, FER1L6, GADD45A, MYD88, WARS1, SNAI1, CKM, H4C8, SHANK1, ACTBL2, ITGB7, TM4SF19, SLC35G2, GAST, ALOXE3, RAB3B, RAB3IL1, FGF1, PGC, LPAR1, IL1B, SCEL,
C11orf86, RGS18, ARL14, NUAK2, VGF, SFN, GADD45G, CPA4, ANKRD30BL, CSF2, KRTAP4-9, CSF3, RELN, TMEM156, KRTAP2-3, EVC, SLC25A45, LAMP3, AADACP1, SLC22A31, TMPRSS13, LRRC37A3, DUSP14, NLRP10, ARB2BP

Down-regulated or lower (250):
ABCA2 AC012501.3 AC090094.1 ACACA ADAM19 ADAP1 AFAP1 AGMO AK7 AKR1C3 AL513122.2 ALDH1A3 ALDH3A2 ANO1 ANP32B ANXA11 APP ARB2A ARHGAP18 ARHGAP26 ARHGEF16 ARL15 AS3MT ASPH ATP5MC2
ATP8A1 ATXN10 BACE2 BMP7 BTN3A1 BTN3A2 C1orf21 C1R CA9 CALML4 CAMKK1 CDCA7L CDK10 CDK5RAP2 CEP70 CHCHD6 CIT CKAP4 CMTM7 CNN2 CNTNAP3 COPG2 CRTAP CTSH CYP24A1
DAZAP1 DCPS DDAH2 DHRS3 DLG3 DNMT3A DOCK1 DPAGT1 DPYD DTX4 EBPL EEF2K EFNA5 EHBP1 EHMT2 EIF3E EIF3F EIF3L EIF4B EPHX1 ERBB3 ERMP1 EXOC4 FADS1 FAM171A2
FAM3C FAM3C2P FAM53B FGF19 FRMD3 GAL3ST1 GAPDH GLG1 GMDS GNE GPC2 GRB14 GTF2I H1-0 H1-10 H3-3A H3P6 HAUS4 HMGB2 HNF4G HNRNPUL1 ID1 IER5L IGF1R IKBKB
IVNS1ABP JADE2 JRK KBTBD11 KCNK5 KCTD3 KIF15 LAMA5 LARGE2 LBR LHPP LONRF2 LPP LRP5 LSM2 MACROH2A2 MAP3K5 MAZ MBOAT1 MEST MGAM2 MIS18BP1 MRPS27 MSI2 MTR
MYRF NAPRT NARS2 NBEAP3 NEO1 NET1 NFIB NIPSNAP1 NOL4L NOTUM NPM3 NR2F1 NSD2 NT5C NTAQ1 NUCKS1 NUDT21 NUSAP1 PCDHGA10 PCIF1 PDIA4 PFKP PHB2 PHKA2 PIF1
PIR PKP4 PLCB1 PLPP2 PLXNB2 POC1B POU2AF3 PPA2 PRELID2 PRKCA PRKG1 PRSS12 PTMA PTPRK QARS QRFPR R3HDM2 RAI1 RAPGEF5 RAPGEFL1 RARG RASA1 RBMX RGS6 RNF145
RPL22 RPL23A RPL23AP42 RPL27A RPL3 RPL34 RPL36 RPL4 RPL7 RPL7A RPS11 RPS15A RPS2 RPS2P5 RPSA RSAD1 SAMD12 SCNN1A SEPTIN9 SGPP2 SHB SIPA1 SLC16A5 SLC25A6 SLC27A2
SLC29A2 SLC35D2 SLC44A1 SLC6A6 SLC7A11 SLC9A7 SLCO4A1 SMARCD2 SMYD3 SNRPA SNTB1 SORD SORL1 SPG21 SPIDR SPRY1 SPTLC2 SRGAP2B SYNE2 TAGLN2 TAMM41 TDRD3 TESC THEM6 THG1L
THRA TKT TMCO6 TMEM54 TMTC2 TNIK TPD52L1 TPPP3 TRAF7 TRAP1 TRAPPC9 TRIM47 TSKU TSPAN8 TTLL1 UNC93B1 USH1C USP13 VASH2 VAV2 WDR41 WDR44 ZNF280D ZNF488 ZNF736P9Y

Study: GSE106336
